Gene list: Citalopram (hydrobromide)_C-33 A
Species: Homo sapiens
Database: Harmonizome dataset Tahoe Therapeutics Tahoe 100M Perturbation Atlas
Description: Citalopram (hydrobromide) perturbation in C-33 A cell line (Tahoe Therapeutics)
Set type: drug perturbation
Association: gene-drug perturbation associations by differential expression of gene following drug perturbation
Measurement: gene expression by RNA-seq

Increased expression (100):
- ERBB4 (erb-b2 receptor tyrosine kinase 4)
- RAD51B (RAD51 paralog B)
- SLIT2 (slit guidance ligand 2)
- NPAS3 (neuronal PAS domain protein 3)
- EEF2 (eukaryotic translation elongation factor 2)
- CTNNA2 (catenin alpha 2)
- LRBA (LPS responsive beige-like anchor protein)
- CADM2 (cell adhesion molecule 2)
- IMMP2L (inner mitochondrial membrane peptidase subunit 2)
- NR5A2 (nuclear receptor subfamily 5 group A member 2)
- ADGRG6 (adhesion G protein-coupled receptor G6)
- ZNF608 (zinc finger protein 608)
- GNPDA1 (glucosamine-6-phosphate deaminase 1)
- ANKS1B (ankyrin repeat and sterile alpha motif domain containing 1B)
- TOX (thymocyte selection associated high mobility group box)
- FMNL2 (formin like 2)
- ERO1A (endoplasmic reticulum oxidoreductase 1 alpha)
- CCSER1 (coiled-coil serine rich protein 1)
- GRID2 (glutamate ionotropic receptor delta type subunit 2)
- SOX5 (SRY-box transcription factor 5)
- CDH18 (cadherin 18)
- NEBL (nebulette)
- RABGAP1L (RAB GTPase activating protein 1 like)
- SCD (stearoyl-CoA desaturase)
- TBC1D32 (TBC1 domain family member 32)
- EFNA5 (ephrin A5)
- ATP11A (ATPase phospholipid transporting 11A)
- PTPRG (protein tyrosine phosphatase receptor type G)
- CTNNA3 (catenin alpha 3)
- DDX5 (DEAD-box helicase 5)
- ANKRD36 (ankyrin repeat domain 36)
- DYNC1H1 (dynein cytoplasmic 1 heavy chain 1)
- FLNA (filamin A)
- MBD5 (methyl-CpG binding domain protein 5)
- HUWE1 (HECT, UBA and WWE domain containing E3 ubiquitin protein ligase 1)
- PDE3B (phosphodiesterase 3B)
- HSPA8 (heat shock protein family A (Hsp70) member 8)
- DST (dystonin)
- YEATS2 (YEATS domain containing 2)
- NR4A3 (nuclear receptor subfamily 4 group A member 3)
- FN1 (fibronectin 1)
- UBE2G2 (ubiquitin conjugating enzyme E2 G2)
- GYS1 (glycogen synthase 1)
- ZNF638 (zinc finger protein 638)
- NEDD4L (NEDD4 like E3 ubiquitin protein ligase)
- SF3B1 (splicing factor 3b subunit 1)
- DENND1A (DENN domain containing 1A)
- ZBTB20 (zinc finger and BTB domain containing 20)
- AFG2A (AAA ATPase AFG2A)
- AUTS2 (activator of transcription and developmental regulator AUTS2)
- PHF21A (PHD finger protein 21A)
- LARS1 (leucyl-tRNA synthetase 1)
- TIAM1 (TIAM Rac1 associated GEF 1)
- TENM2 (teneurin transmembrane protein 2)
- SPTBN1 (spectrin beta, non-erythrocytic 1)
- CACNB4 (calcium voltage-gated channel auxiliary subunit beta 4)
- HNRNPH1 (heterogeneous nuclear ribonucleoprotein H1)
- FBXL7 (F-box and leucine rich repeat protein 7)
- P4HA1 (prolyl 4-hydroxylase subunit alpha 1)
- KIF1B (kinesin family member 1B)
- CITED2 (Cbp/p300 interacting transactivator with ED-rich tail 2)
- HS6ST2 (heparan sulfate 6-O-sulfotransferase 2)
- GALNTL6 (polypeptide N-acetylgalactosaminyltransferase like 6)
- RNF150 (ring finger protein 150)
- BPTF (bromodomain PHD finger transcription factor)
- ZCCHC7 (zinc finger CCHC-type containing 7)
- PITPNC1 (phosphatidylinositol transfer protein cytoplasmic 1)
- RAB11FIP3 (RAB11 family interacting protein 3)
- SPIDR (scaffold protein involved in DNA repair)
- ARHGEF10 (Rho guanine nucleotide exchange factor 10)
- SNCA (synuclein alpha)
- ARRDC3 (arrestin domain containing 3)
- USO1 (USO1 vesicle transport factor)
- MINK1 (misshapen like kinase 1)
- VPS13B (vacuolar protein sorting 13 homolog B)
- WWOX (WW domain containing oxidoreductase)
- NELL2 (neural EGFL like 2)
- LPP (LIM domain containing preferred translocation partner in lipoma)
- PRKAR1A (protein kinase cAMP-dependent type I regulatory subunit alpha)
- OSBPL10 (oxysterol binding protein like 10)
- BAZ2B (bromodomain adjacent to zinc finger domain 2B)
- DOCK1 (dedicator of cytokinesis 1)
- CEP250 (centrosomal protein 250)
- IMPDH2 (inosine monophosphate dehydrogenase 2)
- VPS13C (vacuolar protein sorting 13 homolog C)
- RNF130 (ring finger protein 130)
- CAMK1D (calcium/calmodulin dependent protein kinase ID)
- NBEA (neurobeachin)
- STXBP4 (syntaxin binding protein 4)
- DDOST (dolichyl-diphosphooligosaccharide--protein glycosyltransferase non-catalytic subunit)
- DTNB (dystrobrevin beta)
- UBA1 (ubiquitin like modifier activating enzyme 1)
- PCDH11X (protocadherin 11 X-linked)
- GJA1 (gap junction protein alpha 1)
- ACACA (acetyl-CoA carboxylase alpha)
- RNF220 (ring finger protein 220)
- SEMA3A (semaphorin 3A)
- ARLN (allregulin)
- COL11A1 (collagen type XI alpha 1 chain)
- UHMK1 (U2AF homology motif kinase 1)

Decreased expression (100):
GAPDH, PTMA, RPS8, STAT1, RPS6, UBC, RPS27A, TMSB10, RPS12, RPL37A, HSP90AA1, RPL26, RPS21, RPLP1, RBM25, COL5A2, WSB1, IFI6, RPL11, RPL23, RPL17-C18orf32, RPS3, KTN1, ACTG1, RPL34,
RPL36, RPL5, RPLP2, RPL28, RPS24, RPS5, RPL12, DNAJC1, APBB2, JMJD1C, B2M, RPS13, SETD5, GBE1, NPM1, PNISR, RPS19, NKTR, RPS2, RPS29, ENO1, RPS17, RPS25, RPL18, RIGI,
NAP1L1, HSP90B1, RPL13A, ISG15, YBX1, MAP3K14, ARID2, RPS16, RPL31, RPS15, RBPJ, ARID4B, XRCC5, SRSF11, MYL12B, RPS11, EPC1, ZNF292, RPL7A, RPL19, ITGB1, KDM3A, LOC112694756, ARHGAP32, TPD52,
CAMTA1, SCAF11, TMEM41B, PAN3, RBM39, ANKRD12, S100A9, TM9SF3, PNPT1, NALF1, KMT2E, TPT1, GNAS, RPL32, RAB10, RPL9, ADAM9, RPL37, PSMA7, ZFAND3, RPL35, SEPTIN7, WDR45B, ATP5F1E, MIB1
